# GPR65 knockdown 96h A375

Organism: Homo sapiens
Source: Enrichr library L1000 Kinase and GPCR Perturbations
Set type: genes differentially expressed after knockdown, knockout, mutation or overexpression of the named gene
Resource: https://clue.io/

Up-regulated or higher (300):
ABCA11P, ACKR2, ADAM18, ADAM20, ADAM30, ADAMTS12, ADGRB3, AGL, AIRE, AKAP5, ALX4, AMELY, ANGEL1, ANKRA2, ANKRD12, APAF1, APOBEC3C, ASB1, ASMT, ASMTL-AS1, ATF2, ATF7, ATOSB, AVPR1A, BCL10,
BCL2L10, BOK, BORCS8, BRSK2, BTG4, BTN2A1, BTNL2, BUD31, C5AR2, C9orf40, CA7, CACFD1, CACNA1B, CAPZA1, CCDC30, CCT6A, CCT8, CDK13, CDK5R1, CDK7, CDKL2, CEP83, CFAP74, CLDN11, CLEC4M,
CMA1, CMKLR1, CNGA1, CNGB3, CNTN2, COL19A1, CPT2, CROCCP3, CRX, CRYGA, CSNK1G3, CT62, CTAGE11P, CTNNA3, DAB1, DAGLA, DCLK2, DELE1, DLG2, DNAJA4, DOCK10, DOP1A, DPH5, DRD3, DYM,
EEF1A1, EFR3B, EIF4E2, ELAC1, ELAVL2, ELN, EPO, FAM106A, FCN2, FER1L4, FETUB, FGFR4, FHL5, FOXE3, FOXL1, FRMD8, FRS3, FZD9, GABRB2, GABRQ, GAS8-AS1, GDAP2, GLT8D2, GPR173, GPR45,
GPR50, GRIN2C, GRIP1, GRK4, GRM8, HAP1, HERC2P3, HIF3A, HMG20A, HNRNPA1, HNRNPUL2, HOXA2, HOXA6, HSF2BP, HTR4, HTR7, HUNK, HYDIN, ICA1, ID2B, IFNA6, IL36A, IL36R, INSL6, IQCK,
JPH2, KCNC3, KCNE1, KCNJ9, KDM4C, KDM8, KIAA0408, KLF17P1, KLF8, KLHL25, KLK15, KRT38, KRTAP5-9, LAMA3, LDHB, LENEP, LIM2, LINC01565, LOC100130741, LOC157562, LOC157627, LOC284244, LOC646934, LOC730227, LOC79999,
LPA, LPAL2, LRTM1, LUC7L2, MAPK9, MFAP3, MGAT3, MIER2, MKRN7P, MORC3, MROH7, MSI1, MTNR1A, MYCNOS, NAV3, NEUROD2, NFYC, NKRF, NOVA2, NPFFR1, NPHP1, NPR2, OPRL1, OR10C1, OR12D2,
OR7C1, OTOF, OTUD7B, PCDHA5, PCDHGA1, PDE1C, PDE7B, PGS1, PHAF1, PHLDB1, PIK3C3, PITX3, PIWIL2, PKNOX1, PLEKHG3, POFUT2, POU5F1B, POU5F1P3, POU6F1, PPIA, PPP1R7, PRAMEF12, PRDM10, PREP, PRPH2,
RAB40A, RAC2, RAMP2, RANBP17, RASAL2, RBMXL2, RBPJL, RCVRN, RECK, RFPL1S, RHO, RNF146, RNF24, RNF40, RNF41, RNF6, RPL10L, RPL12, RPL13, RPL13A, RPL15, RPL23A, RPL3, RPL32, RPL4,
RPL41, RPL6, RPL7A, RPLP1, RPS10, RPS18, RPS29, RPS3, RPS3A, RSBN1, RSRP1, RWDD3, RXFP3, RYR2, S100A13, SART3, SCAND2P, SCIN, SCLY, SCN2B, SETDB1, SH3TC2, SLC13A4, SLC1A6, SLC6A5,
SLC8A1, SMARCA2, SNTG2, SOX14, SOX30, SP3P, SPATA6L, SPIN2A, SPRED2, SPTBN5, ST7L, STAM2, STAMBP, SUPT20H, SYF2, TAS2R7, TBC1D29P, TBC1D2B, TBX10, TBX19, TBX5, TECTA, TNFSF14, TNKS, TNNI3K,
TPT1, TRBV10-2, TRIM46, TRPC7, URB1, UTF1, VDR, VPS45, WNT1, WNT7A, WRNIP1, WSCD2, ZBTB35, ZBTB7C, ZCCHC8, ZCWPW1, ZFR2, ZHX3, ZIC4, ZNF197, ZNF235, ZNF273, ZNF280B, ZNF3, ZNF710

Down-regulated or lower (300):
ATP2B3 RNF185 FSHR RBP3 DISC1 PLD1 KLHL28 IPO9 USH2A AKT1 ZZEF1 PPP5C OR2J3 OR7A5 LOC100507164 GPR157 IFNA1 LRRC23 H2AX DCAF1 SLC2A4 KIAA1654 PTCD2 MAN1A2 MAPKAPK2
ZFPL1 JUND TACO1 IP6K1 CACNA1A SEMA6D HS3ST3B1 SLC11A1 POLR1F NFRKB CNPY4 NPRL3 CLCN6 GPR12 PLA2G3 SLC38A7 PRKAA2 KIF24 FFAR3 TMED1 ZNF287 RHOQ KIF25-AS1 CCDC144A RPS24
PDPR FOXD3 PPARA ADAM29 CHD2 OSGIN2 TIMELESS HOXD12 LRFN3 ZNF639 P2RX3 PPP2R3B CRLF2 PTPRN SHMT1 SLC22A2 ZNF236 ELOA2 SLC2A8 TAAR3P IRS4 PLEKHM2 ZNF221 ITGB1 ELK4
HCFC1 PSMD9 TRDMT1 ARHGEF12 MYO19 SEC61B ADAM5 SBNO1 IL12RB1 NFKB2 LINC01587 EXTL3 UBIAD1 H2AC18 OR2F2 KRT36 KRT19P2 TEF PIP4K2B DVL2 MYO7B DENND1C SENP3 FKRP TUBB7P
SLC35F6 DDX28 CCDC59 MIR600HG UNKL OR11A1 NCLN GSC2 GALK1 OR12D3 CRHR1 EHMT1 RNPS1 TOP3A MAP2K7 H2BC13 FSCN2 NPAS3 TDRKH H2BC11 OPRM1 PDE6A STEEP1 PITPNM3 TXNRD2
TEC MPIG6B PMS2P3 GNRH1 EPM2A SOX1 PPBPP2 SERGEF RPL39 BLVRA F11 MAU2 EXOC6B AARS1 CNTNAP3B ICMT NAGLU CRYGB CDC14A NECTIN2 ZNF671 NR6A1 OR10H2 MMP27 INVS
CASC3 C3orf36 SLC7A4 CER1 FOXN3-AS2 NUDT7 ZCCHC4 PCDHGA9 RPE65 FUT7 TOP3B MYH4 PCDHB17P AMOT FAM3A RPS14 SENP2 CHML TRABD SLC19A1 TAFAZZIN GPR27 TNPO2 ZNF324B MIA2
CRISP1 LBR RASSF9 HTR1D CYLC2 AANAT TFE3 ATP6V0A2 NAE1 SCARB1 ASB4 KCNQ3 KCNA10 ETV3 ZNF507 RREB1 ACTR5 IFT54 POR FAM204A TRPM1 GON4L RANBP3 CCNB1 TRMT44
MTFR1 DOLPP1 HES2 KPNB1 CEP135 MAS1 PCYT1A EPRS1 CCDC134 LRIG2 PPARD RAD17 DYNC1LI2 ADRB1 TMPRSS5 PAFAH1B1 MRPL12 THAP9 SEC14L3 MYL7 RAD51B ATXN3 SBF1 POLDIP2 CHAF1A
FLT3LG TNFRSF21 PRO2012 FKBP8 GPC1 PDX1 FBRS CLSPN KLC2 TAS2R13 HAUS5 SNTB2 AGAP2 ADCY2 YES1 POPDC2 ACTB BTBD7 RGS6 ZNF407 MAP2K2 ST3GAL2 ZBTB25 MC5R RNASEH2B
USP22 CRYBA2 EEA1 HDAC6 GOLGA1 SPICE1 POLG PRKACA PIGL FAM90A1 FMO6P CCR8 TBXA2R CIITA B4GALT2 ANP32B NKX2-5 EDA FBXW10B KRT83 BMP2K GCDH LINC00474 MSH6 RNF122
CA5BP1 YIPF2 MTRF1L RPS6KB2 ERI3 ATG2A COQ8B TRAIP SRBD1 SSX7 DENND4B DAG1 SNORA21 NUP188 SPATA1 IFNA2 LMTK2 MIA3 SLC2A11 CABP5 ATP8B3 GABPB1-IT1 MTSS2 DSTYK SIT1
